Set: CPC004 MCF7 6H-bisacodyl-10.0
Species: Homo sapiens
Database: Enrichr library LINCS L1000 Chem Pert
Set type: genes differentially expressed after treatment with a drug or compound
Resource: https://clue.io/

Up-regulated or higher (94):
- GMFB (glia maturation factor beta)
- DDX28 (DEAD-box helicase 28)
- FOSL2 (FOS like 2, AP-1 transcription factor subunit)
- ECE2 (endothelin converting enzyme 2)
- JUN (Jun proto-oncogene, AP-1 transcription factor subunit)
- ALPK1 (alpha kinase 1)
- CPLX2 (complexin 2)
- ABCC5 (ATP binding cassette subfamily C member 5)
- HHEX (hematopoietically expressed homeobox)
- NUP93 (nucleoporin 93)
- CCND2 (cyclin D2)
- ASCL1 (achaete-scute family bHLH transcription factor 1)
- DYRK2 (dual specificity tyrosine phosphorylation regulated kinase 2)
- DUSP26 (dual specificity phosphatase 26)
- ITGA2B (integrin subunit alpha 2b)
- FCER1G (Fc epsilon receptor Ig)
- DICER1 (dicer 1, ribonuclease III)
- CDC42EP4 (CDC42 effector protein 4)
- HTT (huntingtin)
- NUSAP1 (nucleolar and spindle associated protein 1)
- TBC1D1 (TBC1 domain family member 1)
- RGL2 (ral guanine nucleotide dissociation stimulator like 2)
- CPA2 (carboxypeptidase A2)
- IFT81 (intraflagellar transport 81)
- GTSE1 (G2 and S-phase expressed 1)
- ADCYAP1 (adenylate cyclase activating polypeptide 1)
- DKFZP434A062 (uncharacterized LOC26102)
- CPEB3 (cytoplasmic polyadenylation element binding protein 3)
- ANGPTL2 (angiopoietin like 2)
- DPYD (dihydropyrimidine dehydrogenase)
- CACNA1C (calcium voltage-gated channel subunit alpha1 C)
- UTP14A (UTP14A small subunit processome component)
- HEXB (hexosaminidase subunit beta)
- ADCY9 (adenylate cyclase 9)
- RAD50 (RAD50 double strand break repair protein)
- XK (X-linked Kx blood group antigen, Kell and VPS13A binding protein)
- AMDHD2 (amidohydrolase domain containing 2)
- PGRMC1 (progesterone receptor membrane component 1)
- ATN1 (atrophin 1)
- AKR1A1 (aldo-keto reductase family 1 member A1)
- HGD (homogentisate 1,2-dioxygenase)
- REG1CP (regenerating family member 1 gamma, pseudogene)
- GRB7 (growth factor receptor bound protein 7)
- KRT5 (keratin 5)
- PKP3 (plakophilin 3)
- HNRNPA3 (heterogeneous nuclear ribonucleoprotein A3)
- COX7C (cytochrome c oxidase subunit 7C)
- CAPN10 (calpain 10)
- HIGD1B (HIG1 hypoxia inducible domain family member 1B)
- ARHGAP28 (Rho GTPase activating protein 28)
- AQP7 (aquaporin 7)
- BAHCC1 (BAH domain and coiled-coil containing 1)
- CRAT (carnitine O-acetyltransferase)
- FRY (FRY microtubule binding protein)
- SPIDR (scaffold protein involved in DNA repair)
- PTPN22 (protein tyrosine phosphatase non-receptor type 22)
- NEMP1 (nuclear envelope integral membrane protein 1)
- HUS1 (HUS1 checkpoint clamp component)
- CELP (carboxyl ester lipase pseudogene)
- PROM1 (prominin 1)
- ZWINT (ZW10 interacting kinetochore protein)
- IMPG1 (interphotoreceptor matrix proteoglycan 1)
- DEXI (Dexi homolog)
- ATP2B1 (ATPase plasma membrane Ca2+ transporting 1)
- FBXW10B (F-box and WD repeat domain containing 10B)
- ZNF862 (zinc finger protein 862)
- TANC2 (tetratricopeptide repeat, ankyrin repeat and coiled-coil containing 2)
- CHD8 (chromodomain helicase DNA binding protein 8)
- ZNF16 (zinc finger protein 16)
- GPR107 (G protein-coupled receptor 107)
- KAT6A (lysine acetyltransferase 6A)
- SUB1 (SUB1 regulator of transcription)
- PRC1 (protein regulator of cytokinesis 1)
- GPR137 (G protein-coupled receptor 137)
- AKIRIN2-AS1
- PWP1 (PWP1 homolog, endonuclein)
- HNF4A (hepatocyte nuclear factor 4 alpha)
- KRT31 (keratin 31)
- APOO (apolipoprotein O)
- ATP1B2 (ATPase Na+/K+ transporting subunit beta 2)
- KLHL21 (kelch like family member 21)
- ITCH (itchy E3 ubiquitin protein ligase)
- CHML (CHM like Rab escort protein)
- STK38 (serine/threonine kinase 38)
- GJD2 (gap junction protein delta 2)
- DYNC1LI2 (dynein cytoplasmic 1 light intermediate chain 2)
- NRXN2 (neurexin 2)
- ITPR1 (inositol 1,4,5-trisphosphate receptor type 1)
- NPRL3 (NPR3 like, GATOR1 complex subunit)
- TALDO1 (transaldolase 1)
- EIF4A1 (eukaryotic translation initiation factor 4A1)
- NRP1 (neuropilin 1)
- PPBP (pro-platelet basic protein)
- JPT2 (Jupiter microtubule associated homolog 2)

Down-regulated or lower (95):
- ACAT1 (acetyl-CoA acetyltransferase 1)
- ACRV1 (acrosomal vesicle protein 1)
- ADH5 (alcohol dehydrogenase 5 (class III), chi polypeptide)
- ADRB3 (adrenoceptor beta 3)
- ALPK3 (alpha kinase 3)
- ARHGAP26 (Rho GTPase activating protein 26)
- ARMH3 (armadillo like helical domain containing 3)
- ARNT2 (aryl hydrocarbon receptor nuclear translocator 2)
- ATP6V1D (ATPase H+ transporting V1 subunit D)
- BIRC3 (baculoviral IAP repeat containing 3)
- BLMH (bleomycin hydrolase)
- BNIP3L (BCL2 interacting protein 3 like)
- BRD7 (bromodomain containing 7)
- CACNB2 (calcium voltage-gated channel auxiliary subunit beta 2)
- CANT1 (calcium activated nucleotidase 1)
- CCN2 (cellular communication network factor 2)
- CD69 (CD69 molecule)
- CENPC (centromere protein C)
- CLPP (caseinolytic mitochondrial matrix peptidase proteolytic subunit)
- CNOT3 (CCR4-NOT transcription complex subunit 3)
- COASY (Coenzyme A synthase)
- COPB2 (coat protein complex I subunit beta 2)
- CPNE6 (copine 6)
- DAXX (death domain associated protein)
- DCUN1D4 (defective in cullin neddylation 1 domain containing 4)
- DICER1 (dicer 1, ribonuclease III)
- DNAJB5 (DnaJ heat shock protein family (Hsp40) member B5)
- DR1 (down-regulator of transcription 1)
- EDA2R (ectodysplasin A2 receptor)
- EGFR (epidermal growth factor receptor)
- EML3 (EMAP like 3)
- EPB41L1 (erythrocyte membrane protein band 4.1 like 1)
- EPS8L1 (EPS8 signaling adaptor L1)
- EVA1B (eva-1 homolog B)
- FAP (fibroblast activation protein alpha)
- FBXO9 (F-box protein 9)
- GABBR2 (gamma-aminobutyric acid type B receptor subunit 2)
- GABPB1-IT1 (GABPB1 intronic transcript)
- GGA1 (golgi associated, gamma adaptin ear containing, ARF binding protein 1)
- GNAT1 (G protein subunit alpha transducin 1)
- HADHA (hydroxyacyl-CoA dehydrogenase trifunctional multienzyme complex subunit alpha)
- HAND2 (heart and neural crest derivatives expressed 2)
- HEBP2 (heme binding protein 2)
- HSP90B1 (heat shock protein 90 beta family member 1)
- HSPH1 (heat shock protein family H (Hsp110) member 1)
- IFI44L (interferon induced protein 44 like)
- IGHM (immunoglobulin heavy constant mu)
- IL6ST (interleukin 6 cytokine family signal transducer)
- ITGB4 (integrin subunit beta 4)
- KXD1 (KxDL motif containing 1)
- LHX1 (LIM homeobox 1)
- LPGAT1 (lysophosphatidylglycerol acyltransferase 1)
- LYRM1 (LYR motif containing 1)
- MAP2K2 (mitogen-activated protein kinase kinase 2)
- MELK (maternal embryonic leucine zipper kinase)
- MNAT1 (MNAT1 component of CDK activating kinase)
- NOSIP (nitric oxide synthase interacting protein)
- NPEPL1 (aminopeptidase like 1)
- NRAS (NRAS proto-oncogene, GTPase)
- NT5DC2 (5'-nucleotidase domain containing 2)
- PHGDH (phosphoglycerate dehydrogenase)
- PKLR (pyruvate kinase L/R)
- PLSCR1 (phospholipid scramblase 1)
- PLXNA1 (plexin A1)
- POLR1HASP (POLR1H antisense, pseudogene)
- PPP1R14B (protein phosphatase 1 regulatory inhibitor subunit 14B)
- RASA1 (RAS p21 protein activator 1)
- RFC2 (replication factor C subunit 2)
- RFPL2 (ret finger protein like 2)
- RFX1 (regulatory factor X1)
- RGS5 (regulator of G protein signaling 5)
- RPL18 (ribosomal protein L18)
- RXYLT1 (ribitol xylosyltransferase 1)
- SERPINB3 (serpin family B member 3)
- SIKE1 (suppressor of IKBKE 1)
- SKIC2 (SKI2 subunit of superkiller complex)
- SLC3A2 (solute carrier family 3 member 2)
- SMNDC1 (survival motor neuron domain containing 1)
- SOD2 (superoxide dismutase 2)
- SPINK2 (serine peptidase inhibitor Kazal type 2)
- SRC (SRC proto-oncogene, non-receptor tyrosine kinase)
- SRPK3 (SRSF protein kinase 3)
- SSTR3 (somatostatin receptor 3)
- STAT5B (signal transducer and activator of transcription 5B)
- WNT7A (Wnt family member 7A)
- WSB2 (WD repeat and SOCS box containing 2)
- ZNF586 (zinc finger protein 586)
- ZNF79 (zinc finger protein 79)
- ZNF839 (zinc finger protein 839)
- ZNF84 (zinc finger protein 84)
- ZNHIT6 (zinc finger HIT-type containing 6)
- ZNRF4 (zinc and ring finger 4)
- ZP2 (zona pellucida glycoprotein 2)
- ZSCAN12 (zinc finger and SCAN domain containing 12)
- ZYX (zyxin)
